Rnaseq Glioblastoma Treated Mepazine GSE139018 1
Homo sapiens, Enrichr library RNAseq Automatic GEO Signatures Human

Study: GSE139018
Set type: genes differentially expressed between conditions of a GEO RNA-seq study

Up-regulated or higher (250):
ABHD4 ACAT2 ACKR3 ACSS2 AGAP3 ANKZF1 ARID4A ARMCX7P ATF3 ATG2A ATOSA AVPI1 BAHCC1 BEST1 BFSP1 BRD3 BSDC1 C1orf35 C2CD2L CALCOCO1 CAPN3 CARHSP1 CCDC77 CCNG2 CD46
CDC25C CDK2AP2 CDKN1B CENPC CENPF CENPI CEP44 CHKA CHMP1B CHRNB1 CIC CLCN6 CLDN15 CLEC2D CMB9-22P13.1 CNEP1R1 COQ8A CPNE1 CREBRF CRIPT CRTC2 CTD-2369P2.12 CXCL11 DDIT4 DEDD2
DHCR7 DRP2 DUSP16 DVL2 DYRK1B EBP EIF3CL ERCC5 ERG28 EVI2A FAM114A1 FAM117A FAM162A FAXDC2 FBXL20 FBXO34 FDFT1 FDPS FLCN GAB1 GABARAP GAN GARRE1 GBF1 GCNT2
GGNBP2 GID4 GIGYF1 GLA GOLGA2 GOLGB1 GTF2IP1 HBP1 HDAC6 HERPUD1 HES6 HEXIM1 HINFP HMGB2 HMGCS1 HRK HSD17B7 HSD17B7P2 IDI1 IFI27L1 IFT20 ING1 ING4 INSIG2 IQGAP3
IRS2 JMY JUND KCNJ10 KCNS3 KDM3A KIF18A KIFC1 KLC4 KLF6 KLHL24 LGALS1 LONRF1 LPIN1 LRCH4 LRRTM1 LSS LURAP1L MACO1 MAFG MAGED4B MAP3K3 MAPK7 MARCHF9 MASTL
MEF2D MGST3 MKNK2 MMAB MNT MOAP1 MPST MVD MVK MXD1 MXD3 MXD4 MXI1 NAA80 NCKAP5L NDC80 NEU1 NFIB NOP53 NPC2 NR0B1 NSDHL NXF1 OGA OSGIN1
P2RX7 P2RY11 PAIP2B PALMD PBXIP1 PCMTD1 PCNT PCYT2 PEDS1 PER1 PHF1 PHF21A PIP4P1 PLA2G6 PLEKHH3 PLGLB2 PNRC1 PPM1K PPOX PRELID3A PRICKLE1 PTTG1 RAB33A RAB40C RAB5B
RASGEF1B RASSF7 RC3H1 RETREG2 RETREG3 RFTN2 RICTOR RNASEK RNF103 RNF113A RNF122 RNF181 RNF44 RP11-756A22.7 RP5-1187M17.10 RPL13A RPS27L RPS6KA5 RTN4R RXRB SALL3 SAT1 SEMA4D SEMA6A SETDB2
SGSM3 SIN3A SIX5 SLC1A3 SLC22A17 SLC25A28 SLC38A2 SNPH SOX12 SOX2 SPSB3 SPTAN1 SQLE SREBF1 STX5 STXBP3 SYF2 SYNE1 SYVN1 TBC1D17 TBC1D25 TCF7L2 TGIF1 TMEM60 TMEM97
TMUB1 TNFAIP6 TNS2 TOB1 TPRN TTK TULP3 UAP1L1 UBALD2 UBB ULK1 USP35 VEGFA VLDLR VMA22 WBP2 WIPI2 YPEL5 ZBTB4 ZBTB5 ZMYM5 ZNF394 ZNF740 ZNF775 ZSWIM4

Down-regulated or lower (250):
ABHD2, AC096949.1, ACP6, ACTG1, ACTN1, ADCY3, AFAP1L2, AKAP11, AKAP12, AL078584.1, ALKBH8, AMMECR1, AMOTL1, AMPD3, ANKH, ARHGDIB, ARHGEF40, ARRDC4, ASB2, ATP2B1, ATP9A, ATXN1, B3GAT1, B4GALNT3, B4GALT6,
BEST3, BICD1, C22orf42, CADM4, CAMK2D, CARNMT1, CAV1, CAV2, CBARP, CCDC71L, CCN2, CCND1, CCR7, CDK6, CEMIP2, CFAP97, CHST11, CITED1, CLIP2, CNKSR3, CNN2, CRCP, CSPG4, CTSC, DAGLA,
DAZ4, DDX21, DFFA, DGKI, DHX37, DIP2C, DNMBP, DOCK4, DUSP15, EHD4, ELF4, ERCC6L2, ERRFI1, ETF1, ETS1, FAM86B1, FAM86DP, FARP2, FERRY3, FHL3, FKBP5, FNDC3A, FNDC3B, FREM2, FRMD8,
FZD8, GAL, GAP43, GDNF, GFM1, GNL3L, GNPNAT1, GPC1, GPD2, GPR153, GPRIN1, GRB10, GTF2H2C, GTF2H3, GTPBP4, HDAC7, HIVEP3, HMOX1, HOMER1, HS3ST5, HSPA8, HSPH1, IL7R, ILDR2, INPP5F,
INSYN2A, ITGA4, ITPR3, ITPRID2, KAZN, KCNF1, KCNK5, KCTD15, KIAA0040, KIF21B, KIF3B, KIRREL1, KLF10, KLK6, KRR1, LHFPL6, LIMA1, LMTK1, LONRF2, LSM12P1, MAMLD1, MAN1A2, MAP1B, MAP3K5, MET,
MMP16, MTRR, N4BP2, NAV1, NBN, NCS1, NEMP2, NES, NFATC2, NGFR, NIFK, NMD3, NOC3L, NOCT, NOL6, NRCAM, NRIP1, NSFP1, NSUN2, OTOGL, PALS2, PCDH1, PCNX1, PFKFB3, PHLDA1,
PKIG, PLAT, PLEKHA4, PLLP, PMP22, PNO1, POLR1F, POLR3G, PPM1E, PRSS23, PTPN9, PTPRE, PXDC1, PXN, PXYLP1, PYGB, RAI14, RAP1GAP2, RCAN1, RGS16, RGS17, RNASEH1, RNF157, RPS6KA3, RUNX1,
S100A16, SCD5, SDC3, SERINC5, SERPINE2, SH2B3, SH3BP5, SH3PXD2A, SH3RF1, SH3TC1, SHROOM2, SLC20A1, SLC25A15, SLC25A32, SLC26A2, SLC35F2, SLC4A7, SLC5A4, SNTB1, SOCS2, SOCS3, SOX8, SPATS2L, SPHK1, SPOCD1,
SPRED3, SRFBP1, SRP9P1, SSH1, ST6GAL1, ST8SIA5, STK10, STXBP6, SVIL, SYNJ2, SYTL2, TACC1, TBC1D30, TEAD1, TENT5A, TEX2, TFPI2, TIAM2, TIMP3, TLCD3A, TMEM168, TMT1B, TNC, TOX, TPM4,
TRAF3, TRAM2, TRIM14, TRIM44, TRPM8, TSPAN5, TTPAL, URB1, UTP20, VAV2, VCL, VGF, WDR1, WDR35, WDR4, WT1, WWTR1, ZBTB38, ZCCHC24, ZFP69B, ZMIZ1, ZNF365, ZNF469, ZNF649, ZYX
